Organism: Homo sapiens
Source: CM4AI KOLF21J CRISPRi Gene Perturbation Atlas, Harmonizome

Up-regulated genes (221):
ABCC11, ACKR1, ACP4, ADAD2, ADAM7, ADAMTS15, ADH6, AGBL1, AIPL1, AKR7L, ANGPTL7, ANKRD30B, ANKRD40CL, APOL3, ARMH2, ARSF, ATP13A4, BAIAP3, BCL2A1, BEX1, BFSP2, BIRC7, BTG4, BTNL2, C11orf97,
C16orf46, C1QL3, C1QTNF9B, C20orf204, C5orf46, C7, CABP5, CAPN14, CARD18, CARD6, CCDC62, CCM2, CD19, CDC20B, CEACAM16, CENPS, CHRNA9, CIMIP4, CKM, CNTFR, COL9A2, COX6A1, CSPG4, CST4, CTSO,
CTXN2, DACT2, DDX43, DEFB107B, DEPP1, DIO1, DMRTC1B, DNAAF1, DNAI7, DNAJC5B, DUOXA1, DUSP26, DUSP8, DYNAP, ENTHD1, ERVW-1, F11, FAIM2, FAM209A, FRMPD1, FUT1, FYB1, GABRE, GARIN6, GATA6,
GGT5, GJB5, GOLGA6A, GOLGA8M, GOLGA8T, GPR20, GPR39, GYPB, HCCS, HEATR9, HENMT1, HEY1, HINT1, HMSD, HMX1, HNF1A, HSPA8, HSPB6, HYAL3, IL21R, IP6K3, IRX4, KCNK15, KHDC3L, KL,
KLHL34, KRTAP5-7, LDHC, LGALS12, LMOD2, LOC124900192, LPAR5, LRRC10B, LRRC32, LRRK2, MAJIN, MAN2B2, MEIKIN, METTL2A, MILR1, MITF, MLC1, MMP25, MNX1, MROH5, MS4A4E, MUC5B, MYZAP, NAT14, NAT16,
NHSL2, NKX2-2, NOTCH2NLR, NPHS2, NPM2, NPY2R, NR4A2, NSDHL, NT5C1A, NTRK1, OR3A3, OR52N4, OR52N5, OR56B1, PADI6, PAGE2, PAIP1, PCDHB15, PCDHB6, PCNX2, PFN4, PGR, PHC2, PITPNM3, POLR2H,
PRDM6, PRELP, PRKCA, PRPS2, PSMA8, PTCRA, PTGDR, PTGER4, QRFP, RAB9B, RCAN3, REN, RFX6, RNF145, RPAIN, RPL8, RTL9, RUFY1, S100A1, SBSPON, SCN2B, SEL1L2, SERPINA5, SERPINB5, SEZ6L,
SH2D6, SH2D7, SHISA4, SIM2, SLC15A5, SLC18B1, SLC2A6, SLC35G5, SLC36A2, SLC39A12, SLC44A4, SLC5A1, SLC5A7, SLC6A1, SMIM38, SPACDR, SPATC1, SPINT4, STX11, SUN3, TAL2, TAS1R3, TBPL2, TFEC, TIPIN,
TMEM156, TMEM176B, TSPO, UBQLNL, UPK3BL2, VAMP8, VIT, VPS50, VWA3B, WFDC1, WNT5A, ZAN, ZC3H11B, ZDBF2, ZFAT, ZMYND10, ZNF324B, ZNF468, ZNF506, ZNF852, ZNF91

Silenced gene: SLC39A10
